Organism: Homo sapiens
Source: Enrichr library LINCS L1000 Chem Pert
Set type: genes differentially expressed after treatment with a drug or compound
Resource: https://clue.io/

Up-regulated or higher (88):
- ACKR3 (atypical chemokine receptor 3)
- ADD3 (adducin 3)
- AGR2 (anterior gradient 2, protein disulphide isomerase family member)
- ALDH2 (aldehyde dehydrogenase 2 family member)
- ALOX5 (arachidonate 5-lipoxygenase)
- ANKRD36B (ankyrin repeat domain 36B)
- AOC1 (amine oxidase copper containing 1)
- ARMCX1 (armadillo repeat containing X-linked 1)
- ATP9A (ATPase phospholipid transporting 9A)
- BCL6 (BCL6 transcription repressor)
- BEX1 (brain expressed X-linked 1)
- BTG2 (BTG anti-proliferation factor 2)
- C1orf54 (chromosome 1 open reading frame 54)
- CBLB (Cbl proto-oncogene B)
- CCDC92 (coiled-coil domain containing 92)
- CCNG2 (cyclin G2)
- CEACAM6 (CEA cell adhesion molecule 6)
- CHI3L1 (chitinase 3 like 1)
- CYFIP2 (cytoplasmic FMR1 interacting protein 2)
- EFHC1 (EF-hand domain containing 1)
- ERBB3 (erb-b2 receptor tyrosine kinase 3)
- FAM13A (family with sequence similarity 13 member A)
- FBN2 (fibrillin 2)
- FCGBP (Fc gamma binding protein)
- FOXO3 (forkhead box O3)
- FOXO4 (forkhead box O4)
- GALC (galactosylceramidase)
- GLRX (glutaredoxin)
- GPNMB (glycoprotein nmb)
- GRN (granulin precursor)
- H1-0 (H1.0 linker histone)
- HCP5 (HLA complex P5)
- HLA-DQA1 (major histocompatibility complex, class II, DQ alpha 1)
- HP (haptoglobin)
- HSD17B11 (hydroxysteroid 17-beta dehydrogenase 11)
- HSPB1 (heat shock protein family B (small) member 1)
- IDS (iduronate 2-sulfatase)
- IRS2 (insulin receptor substrate 2)
- ISG15 (ISG15 ubiquitin like modifier)
- KLHL24 (kelch like family member 24)
- LAMA3 (laminin subunit alpha 3)
- LCN2 (lipocalin 2)
- LIMK2 (LIM domain kinase 2)
- MAPT (microtubule associated protein tau)
- MINDY1 (MINDY lysine 48 deubiquitinase 1)
- MME (membrane metalloendopeptidase)
- MT1F (metallothionein 1F)
- MVP (major vault protein)
- NCOA1 (nuclear receptor coactivator 1)
- NUPR1 (nuclear protein 1, transcriptional regulator)
- PBXIP1 (PBX homeobox interacting protein 1)
- PCP4 (Purkinje cell protein 4)
- PHYH (phytanoyl-CoA 2-hydroxylase)
- PIK3C2B (phosphatidylinositol-4-phosphate 3-kinase catalytic subunit type 2 beta)
- PIK3R1 (phosphoinositide-3-kinase regulatory subunit 1)
- PRR15L (proline rich 15 like)
- PXDN (peroxidasin)
- RARRES1 (retinoic acid receptor responder 1)
- REG1A (regenerating family member 1 alpha)
- RETREG1 (reticulophagy regulator 1)
- RGS1 (regulator of G protein signaling 1)
- ROBO1 (roundabout guidance receptor 1)
- RPS27L (ribosomal protein S27 like)
- RSRP1 (arginine and serine rich protein 1)
- SCAND1 (SCAN domain containing 1)
- SECISBP2L (SECIS binding protein 2 like)
- SELENBP1 (selenium binding protein 1)
- SERPINA1 (serpin family A member 1)
- SGK1 (serum/glucocorticoid regulated kinase 1)
- SH3BGRL (SH3 domain binding glutamate rich protein like)
- SLC11A2 (solute carrier family 11 member 2)
- SLC2A3 (solute carrier family 2 member 3)
- SOD2 (superoxide dismutase 2)
- SOX4 (SRY-box transcription factor 4)
- SULF1 (sulfatase 1)
- SULT1A1 (sulfotransferase family 1A member 1)
- TCN1 (transcobalamin 1)
- TNFSF10 (TNF superfamily member 10)
- TOB2 (transducer of ERBB2, 2)
- TOX (thymocyte selection associated high mobility group box)
- TPP1 (tripeptidyl peptidase 1)
- TUBA1A (tubulin alpha 1a)
- UCP2 (uncoupling protein 2)
- VPS13B (vacuolar protein sorting 13 homolog B)
- WDTC1 (WD and tetratricopeptide repeats 1)
- WFDC2 (WAP four-disulfide core domain 2)
- YPEL5 (yippee like 5)
- ZNF91 (zinc finger protein 91)

Down-regulated or lower (102):
ABCE1, AKT3, ARHGDIA, BOP1, C1QBP, C7, CD320, CDC20, CENPU, CSE1L, CTPS1, CTSW, DDX10, DDX21, DHRS2, DKC1, DKK1, DNM1L, DPH2, EIF1AX, EIF5A, ENG, EXOSC5, FABP5, FOSL1,
GLIPR1, GNLY, GRPEL1, GZMB, HOPX, HPRT1, HSP90AA1, HSPA8, HSPD1, IER3, IGFBP7, IGL, ITGB5, KCTD12, KLRK1, LDLR, MCM10, MCM4, MELK, MRPL12, MRPS12, MRTO4, MYC, NME1, NOC3L,
NOLC1, NOP16, NOP56, ODC1, PAICS, PDLIM1, PFDN2, PHLDA1, PHLDA2, PLK1, PNO1, POLE2, POLR1G, PPAT, PRF1, PSMG1, PTGIS, PUM3, PUS7, PYCR1, RCC1, RFC2, RFC3, RIOX2, RPIA,
RPP40, RRP15, RSL1D1, S100P, SEH1L, SERPINE2, SET, SLBP, SLC25A32, SLC5A6, SLC7A5, SQLE, SRGN, SRM, SRP72, TGFB1, TNFRSF12A, TRIP13, TSPAN4, TUBB2A, TWNK, UBE2S, UCK2, UMPS, UTP18,
WDR12, WDR3

Set: LJP007 HT29 24H-AZ-628-10
